CPC010 VCAP 24H-BRD-K21009077-10.0
Homo sapiens, Enrichr library LINCS L1000 Chem Pert

Set type: genes differentially expressed after treatment with a drug or compound
Resource: https://clue.io/

Up-regulated or higher (8):
- ABCF3 (ATP binding cassette subfamily F member 3)
- BBIP1 (BBSome interacting protein 1)
- BNC2 (basonuclin zinc finger protein 2)
- DAXX (death domain associated protein)
- ESRP2 (epithelial splicing regulatory protein 2)
- FBLN1 (fibulin 1)
- FGA (fibrinogen alpha chain)
- TNIP1 (TNFAIP3 interacting protein 1)

Down-regulated or lower (17):
AAK1 ABR AGPAT3 ATP6V0A1 AURKA CFH CIB2 DNTTIP2 ESR1 FLT1 GYG2 GYPA HTR5A ITGA8 KCNK5 NUP188 ZXDB
